Organism: Homo sapiens
Source: Enrichr library LINCS L1000 Chem Pert
Set type: genes differentially expressed after treatment with a drug or compound
Resource: https://clue.io/

Up-regulated or higher (72):
- COPS6 (COP9 signalosome subunit 6)
- CASP10 (caspase 10)
- BTD (biotinidase)
- TALDO1 (transaldolase 1)
- TCTA (T cell leukemia translocation altered)
- CACNB2 (calcium voltage-gated channel auxiliary subunit beta 2)
- PNP (purine nucleoside phosphorylase)
- DKFZP434A062 (uncharacterized LOC26102)
- CEBPD (CCAAT enhancer binding protein delta)
- ZNRF4 (zinc and ring finger 4)
- PPP2R5D (protein phosphatase 2 regulatory subunit B'delta)
- ALDH4A1 (aldehyde dehydrogenase 4 family member A1)
- CASP6 (caspase 6)
- ENSA (endosulfine alpha)
- AMACR (alpha-methylacyl-CoA racemase)
- CLASP2 (cytoplasmic linker associated protein 2)
- CD47 (CD47 molecule)
- JUN (Jun proto-oncogene, AP-1 transcription factor subunit)
- CTTN (cortactin)
- ARHGEF17 (Rho guanine nucleotide exchange factor 17)
- MIA2 (MIA SH3 domain ER export factor 2)
- ETV2 (ETS variant transcription factor 2)
- AIPL1 (AIP like 1 HSP90 co-chaperone)
- SYNGR3 (synaptogyrin 3)
- H3C3 (H3 clustered histone 3)
- CYP2A7 (cytochrome P450 family 2 subfamily A member 7)
- ATP2B1 (ATPase plasma membrane Ca2+ transporting 1)
- DDX17 (DEAD-box helicase 17)
- ERO1B (endoplasmic reticulum oxidoreductase 1 beta)
- CD3G (CD3 gamma subunit of T-cell receptor complex)
- BCL7C (BAF chromatin remodeling complex subunit BCL7C)
- APOC1 (apolipoprotein C1)
- APOE (apolipoprotein E)
- TANC2 (tetratricopeptide repeat, ankyrin repeat and coiled-coil containing 2)
- PTK2B (protein tyrosine kinase 2 beta)
- TP53 (tumor protein p53)
- FOXN3 (forkhead box N3)
- HNRNPA3 (heterogeneous nuclear ribonucleoprotein A3)
- ASMT (acetylserotonin O-methyltransferase)
- MISP (mitotic spindle positioning)
- HTR5A (5-hydroxytryptamine receptor 5A)
- MRPL15 (mitochondrial ribosomal protein L15)
- CDC5L (cell division cycle 5 like)
- ZRSR2 (zinc finger CCCH-type, RNA binding motif and serine/arginine rich 2)
- ESR1 (estrogen receptor 1)
- NR4A2 (nuclear receptor subfamily 4 group A member 2)
- ZNF839 (zinc finger protein 839)
- PROS1 (protein S)
- EDA (ectodysplasin A)
- ITGAE (integrin subunit alpha E)
- HTR3A (5-hydroxytryptamine receptor 3A)
- MMP1 (matrix metallopeptidase 1)
- ALG12 (ALG12 alpha-1,6-mannosyltransferase)
- FRS2 (fibroblast growth factor receptor substrate 2)
- DUSP22 (dual specificity phosphatase 22)
- BLCAP (BLCAP apoptosis inducing factor)
- DDB2 (damage specific DNA binding protein 2)
- CEP68 (centrosomal protein 68)
- XRCC4 (X-ray repair cross complementing 4)
- CAPRIN1 (cell cycle associated protein 1)
- PTMA (prothymosin alpha)
- NCK2 (NCK adaptor protein 2)
- CLU (clusterin)
- ZNF821 (zinc finger protein 821)
- CA3 (carbonic anhydrase 3)
- EI24 (EI24 autophagy associated transmembrane protein)
- EBP (EBP cholestenol delta-isomerase)
- CRLF1 (cytokine receptor like factor 1)
- BAZ2A (bromodomain adjacent to zinc finger domain 2A)
- ELP4 (elongator acetyltransferase complex subunit 4)
- PPP1R17 (protein phosphatase 1 regulatory subunit 17)
- GULP1 (GULP PTB domain containing engulfment adaptor 1)

Down-regulated or lower (94):
- ABCC6 (ATP binding cassette subfamily C member 6)
- ABCC8 (ATP binding cassette subfamily C member 8)
- ABHD2 (abhydrolase domain containing 2, acylglycerol lipase)
- ACTA1 (actin alpha 1, skeletal muscle)
- ACTB (actin beta)
- ALDH3B1 (aldehyde dehydrogenase 3 family member B1)
- ALDH6A1 (aldehyde dehydrogenase 6 family member A1)
- ALOX12B (arachidonate 12-lipoxygenase, 12R type)
- AP1M2 (adaptor related protein complex 1 subunit mu 2)
- APOOL (apolipoprotein O like)
- ARHGAP26 (Rho GTPase activating protein 26)
- ARL1 (ARF like GTPase 1)
- ASB4 (ankyrin repeat and SOCS box containing 4)
- ASRGL1 (asparaginase and isoaspartyl peptidase 1)
- ASS1 (argininosuccinate synthase 1)
- ATP5MG (ATP synthase membrane subunit g)
- ATP6V1D (ATPase H+ transporting V1 subunit D)
- BCAR3 (BCAR3 adaptor protein, NSP family member)
- BMP1 (bone morphogenetic protein 1)
- CABIN1 (calcineurin binding protein 1)
- CALML4 (calmodulin like 4)
- CAT (catalase)
- CCL13 (C-C motif chemokine ligand 13)
- CCL4 (C-C motif chemokine ligand 4)
- CD320 (CD320 molecule)
- CD55 (CD55 molecule (Cromer blood group))
- CEND1 (cell cycle exit and neuronal differentiation 1)
- CEP135 (centrosomal protein 135)
- CES3 (carboxylesterase 3)
- CHRNA3 (cholinergic receptor nicotinic alpha 3 subunit)
- CIZ1 (CDKN1A interacting zinc finger protein 1)
- CLPP (caseinolytic mitochondrial matrix peptidase proteolytic subunit)
- CLPTM1 (CLPTM1 regulator of GABA type A receptor forward trafficking)
- CLTA (clathrin light chain A)
- COLGALT2 (collagen beta(1-O)galactosyltransferase 2)
- CRB1 (crumbs cell polarity complex component 1)
- CRTC3 (CREB regulated transcription coactivator 3)
- CRY2 (cryptochrome circadian regulator 2)
- CRYGC (crystallin gamma C)
- DEGS1 (delta 4-desaturase, sphingolipid 1)
- DNAH17 (dynein axonemal heavy chain 17)
- DPF2 (double PHD fingers 2)
- DUOX2 (dual oxidase 2)
- DUSP3 (dual specificity phosphatase 3)
- DYNLL1 (dynein light chain LC8-type 1)
- E2F4 (E2F transcription factor 4)
- E4F1 (E4F transcription factor 1)
- ELF5 (E74 like ETS transcription factor 5)
- ELOC (elongin C)
- EPB41L1 (erythrocyte membrane protein band 4.1 like 1)
- ERC2 (ELKS/RAB6-interacting/CAST family member 2)
- FKBP4 (FKBP prolyl isomerase 4)
- FMO2 (flavin containing dimethylaniline monoxygenase 2)
- GAP43 (growth associated protein 43)
- GFI1B (growth factor independent 1B transcriptional repressor)
- GGTLC2 (gamma-glutamyltransferase light chain 2)
- GNPDA1 (glucosamine-6-phosphate deaminase 1)
- GORASP2 (golgi reassembly stacking protein 2)
- GPAA1 (glycosylphosphatidylinositol anchor attachment 1)
- GPX7 (glutathione peroxidase 7)
- GRID2 (glutamate ionotropic receptor delta type subunit 2)
- GUCY1A2 (guanylate cyclase 1 soluble subunit alpha 2)
- H3-3B (H3.3 histone B)
- HFE (homeostatic iron regulator)
- IFNA2 (interferon alpha 2)
- IL1R1 (interleukin 1 receptor type 1)
- IQCH (IQ motif containing H)
- LAGE3 (L antigen family member 3)
- MAPK13 (mitogen-activated protein kinase 13)
- MAPK9 (mitogen-activated protein kinase 9)
- MSH6 (mutS homolog 6)
- NR2E3 (nuclear receptor subfamily 2 group E member 3)
- PATJ (PATJ crumbs cell polarity complex component)
- PLEKHH3 (pleckstrin homology, MyTH4 and FERM domain containing H3)
- PLXDC1 (plexin domain containing 1)
- PLXNA1 (plexin A1)
- PPIC (peptidylprolyl isomerase C)
- PPID (peptidylprolyl isomerase D)
- PTPN13 (protein tyrosine phosphatase non-receptor type 13)
- RALA (RAS like proto-oncogene A)
- RPL18 (ribosomal protein L18)
- RRP8 (ribosomal RNA processing 8)
- SIKE1 (suppressor of IKBKE 1)
- SLC38A7 (solute carrier family 38 member 7)
- SNCA (synuclein alpha)
- SRGN (serglycin)
- SSTR3 (somatostatin receptor 3)
- STAT5B (signal transducer and activator of transcription 5B)
- TIMM17B (translocase of inner mitochondrial membrane 17B)
- TLR5 (toll like receptor 5)
- WASHC3 (WASH complex subunit 3)
- XPNPEP2 (X-prolyl aminopeptidase 2)
- ZFAND5 (zinc finger AN1-type containing 5)
- ZSCAN2 (zinc finger and SCAN domain containing 2)

Gene set: CPC014 MCF7 24H-t5212475-10.0
